MS-275
Homo sapiens, PTMsigDB

Category: sites that change under a drug in P100 assays

Proteins with sites that go up (50):
- NPM1 (nucleophosmin 1): T199 up
- THRAP3 (thyroid hormone receptor associated protein 3): S248 up
- ETV6 (ETS variant transcription factor 6): S213 up
- TIMELESS (timeless circadian regulator): S1173 up
- AGAP1 (ArfGAP with GTPase domain, ankyrin repeat and PH domain 1): S422 up
- CDK2 (cyclin dependent kinase 2): Y15 up
- FASN (fatty acid synthase): S2123 up
- VIM (vimentin): S5 up
- ZC3H18 (zinc finger CCCH-type containing 18): S868 up
- SRRM2 (serine/arginine repetitive matrix 2): S1694 up; S2702 up; S1975 up
- ZNF638 (zinc finger protein 638): S605 up
- RPL30 (ribosomal protein L30): S10 up
- BCLAF1 (BCL2 associated transcription factor 1): S648 up; S268 up
- EIF4G3 (eukaryotic translation initiation factor 4 gamma 3): S1131 up
- LDB1 (LIM domain binding 1): S302 up
- NCOR1 (nuclear receptor corepressor 1): S2184 up
- EDC4 (enhancer of mRNA decapping 4): S729 up
- ASF1B (anti-silencing function 1B histone chaperone): S198 up
- PPHLN1 (periphilin 1): S205 up
- RBM14 (RNA binding motif protein 14): S618 up
- TK1 (thymidine kinase 1): S13 up
- HIRIP3 (HIRA interacting protein 3): S227 up
- NCOA3 (nuclear receptor coactivator 3): S857 up
- ZFP36 (ZFP36 zinc finger CCCH-type): S186 up
- PRKCA (protein kinase C alpha): S226 up
- SPICE1 (spindle and centriole associated protein 1): S764 up
- SRRM1 (serine and arginine repetitive matrix 1): S874 up
- ASAP3 (ArfGAP with SH3 domain, ankyrin repeat and PH domain 3): S286 up
- CARHSP1 (calcium regulated heat stable protein 1): S30 up
- AKAP12 (A-kinase anchoring protein 12): S514 up
- INAVA (innate immunity activator): S246 up
- ARAF (A-Raf proto-oncogene, serine/threonine kinase): S269 up
- HUWE1 (HECT, UBA and WWE domain containing E3 ubiquitin protein ligase 1): S3373 up
- TLE3 (TLE family member 3, transcriptional corepressor): S217 up
- XRCC1 (X-ray repair cross complementing 1): S241 up
- CDK3 (cyclin dependent kinase 3): Y15 up
- EPS8 (EGFR pathway substrate 8, signaling adaptor): S659 up
- FAM111A (FAM111 trypsin like peptidase A): S62 up
- ATAD2 (ATPase family AAA domain containing 2): S41 up
- MICALL1 (MICAL like 1): S471 up
- NCOR2 (nuclear receptor corepressor 2): S67 up
- MICAL3 (microtubule associated monooxygenase, calponin and LIM domain containing 3): S1221 up
- RSL1D1 (ribosomal L1 domain containing 1): S361 up
- BCL2L12 (BCL2 like 12): S242 up
- RRM2 (ribonucleotide reductase regulatory subunit M2): S20 up
- UMPS (uridine monophosphate synthetase): S214 up
- PRKD2 (protein kinase D2): S197 up
- ARHGEF17 (Rho guanine nucleotide exchange factor 17): S546 up
- NOL7 (nucleolar protein 7): S133 up
- RPLP1 (ribosomal protein lateral stalk subunit P1): S104 up

Proteins with sites that go down (55):
- AFDN (afadin, adherens junction formation factor): S1107 down
- AJUBA (ajuba LIM protein): S263 down
- ARHGEF28 (Rho guanine nucleotide exchange factor 28): S758 down
- ARHGEF5 (Rho guanine nucleotide exchange factor 5): S11 down
- BRIP1 (BRCA1 interacting DNA helicase 1): S1237 down
- C11orf58 (chromosome 11 open reading frame 58): S17 down
- CCDC8 (coiled-coil domain containing 8 subunit of 3M complex): S142 down
- CCNT2 (cyclin T2): S480 down
- CDCA3 (cell division cycle associated 3): S68 down
- CEP131 (centrosomal protein 131): S78 down
- CEP170 (centrosomal protein 170): S1198 down
- CFDP1 (chromatin remodeling protein CFDP1): S250 down
- CTCF (CCCTC-binding factor): T518 down
- DPYSL3 (dihydropyrimidinase like 3): T509 down
- DSN1 (DSN1 component of MIS12 kinetochore complex): S58 down
- EDC3 (enhancer of mRNA decapping 3): S161 down
- EEF1G (eukaryotic translation elongation factor 1 gamma): S33 down
- EIF3B (eukaryotic translation initiation factor 3 subunit B): S119 down
- EIF3F (eukaryotic translation initiation factor 3 subunit F): S258 down
- EIF4ENIF1 (eukaryotic translation initiation factor 4E nuclear import factor 1): S951 down
- EIF5B (eukaryotic translation initiation factor 5B): S1168 down
- GTF2F1 (general transcription factor IIF subunit 1): T389 down
- HNRNPA2B1 (heterogeneous nuclear ribonucleoprotein A2/B1): S201 down
- JPT1 (Jupiter microtubule associated homolog 1): S87 down
- KLHL36 (kelch like family member 36): S17 down
- LMNA (lamin A/C): S22 down
- MAP1B (microtubule associated protein 1B): S614 down
- MAST2 (microtubule associated serine/threonine kinase 2): S92 down
- NEBL (nebulette): S953 down
- NONO (non-POU domain containing octamer binding): T15 down
- NUMA1 (nuclear mitotic apparatus protein 1): S1225 down
- OBI1 (ORC ubiquitin ligase 1): S210 down
- PABIR2 (PABIR family member 2): S25 down
- PACS2 (phosphofurin acidic cluster sorting protein 2): S453 down
- PATL1 (PAT1 homolog 1, processing body mRNA decay factor): T194 down
- PCBP1 (poly(rC) binding protein 1): Y183 down
- PHC3 (polyhomeotic homolog 3): S842 down
- PLEC (plectin): S4626 down
- PROX1 (prospero homeobox 1): S511 down
- PRPSAP1 (phosphoribosyl pyrophosphate synthetase associated protein 1): S177 down
- PRRC2A (proline rich coiled-coil 2A): T782 down
- RANBP10 (RAN binding protein 10): S386 down
- RBM26 (RNA binding motif protein 26): S127 down
- RFC1 (replication factor C subunit 1): T506 down
- RPLP0 (ribosomal protein lateral stalk subunit P0): S304 down
- RRN3 (RNA polymerase I transcription factor RRN3): S44 down
- SAMHD1 (SAM and HD domain containing deoxynucleoside triphosphate triphosphohydrolase 1): T592 down
- SENP6 (SUMO specific peptidase 6): S221 down
- SPATS2L (spermatogenesis associated serine rich 2 like): S135 down
- SPEG (striated muscle enriched protein kinase): S485 down
- SPRY4 (sprouty RTK signaling antagonist 4): S125 down
- SRGAP3 (SLIT-ROBO Rho GTPase activating protein 3): S874 down
- UBTF (upstream binding transcription factor): S389 down
- UCKL1 (uridine-cytidine kinase 1 like 1): S63 down
- WDR43 (WD repeat domain 43): S77 down

Proteins with sites that go both ways (7):
- AHNAK (AHNAK nucleoprotein): S5099 up; T5824 up; S5332 down
- LMNB1 (lamin B1): S23 up; S393 up; T5 down
- MACF1 (microtubule actin crosslinking factor 1): S1376 up; S1367 down
- PAK4 (p21 (RAC1) activated kinase 4): S104 up; S181 down
- PDHA1 (pyruvate dehydrogenase E1 subunit alpha 1): S293 down; S232 up
- RGPD3 (RANBP2 like and GRIP domain containing 3): T1475 up; S797 down
- SIPA1L1 (signal induced proliferation associated 1 like 1): S1508 down; S1127 up
